CRCGN012_HEPG2_24H:M21
Homo sapiens, Harmonizome dataset Carcinogenome Chemical Perturbation Carcinogenicity Signatures

pregnenolone 5.31 um perturbation at 24 h in HEPG2 (Carcinogenome)

Set type: small molecule perturbation
Association: gene-small molecule perturbation associations by differential expression of gene following small molecule perturbation
Measurement: gene expression by L1000 assay

Increased expression (35):
NUDT9, INPP4B, RPP38, PPARG, C2CD2, UBQLN2, ABCC5, NOTCH1, ADGRE5, SNAP25, PRR15L, TATDN2, MYLK, GSTZ1, CHN1, AGL, DDX42, ABHD6, H2BC12, CARMIL1, CXCL2, TIAM1, FZD1, ANO1, IKBKE,
TPD52L2, TIMM22, CCNA1, STXBP2, CHD8, LOC122526780, MRPS31, JADE2, VRK2, MPHOSPH6

Decreased expression (34):
CASP7, ADI1, IARS2, LDHD, CNDP2, TUBB6, ZNF586, CDC25B, MAPK13, FBXL12, PECR, CAB39, SNX11, WASHC4, EGF, CCNB2, PKIG, CTNND1, RRP12, RGS2, PRKN, SOAT2, POLDIP2, FSTL1, TRH,
ALDH3A2, EPCIP, CA3, ZNF185, ZNF551, AQP2, IBTK, PALMD, ZNF587B
